# KLF6

Organism: Homo sapiens
Source: CM4AI KOLF21J CRISPRi Gene Perturbation Atlas, Harmonizome

Up-regulated genes (258):
GNPTG, C10orf67, SLC7A9, HTR3B, FAM8A1, PITX1, AQP7, DR1, PRB1, MAP3K7CL, MORN5, TCEA3, URAD, CHIT1, P2RX2, IMPG2, TMEM86A, PCNX2, PRSS21, PCDHB8, TNFRSF13B, GPRC5A, C6, IL23R, ARHGEF10,
FAM187B, PTGES, DEFB134, SAA4, ZNF114, RIPOR1, APOF, RET, KRT17, ZNF688, PXN, BMAL1, ALOX5AP, IRAG2, CARD16, SRMS, ITK, GJB1, TGM3, FOXG1, WASF3, RGR, NELL2, CEP57, UBTF,
KCNA6, WNT10B, AQP8, GDPD3, GCGR, PDILT, FNDC10, SPMAP2, PF4V1, LHX6, LCNL1, AKR1C2, ARRDC5, DCDC2B, SLC22A6, RUFY2, TRPV5, CASQ2, CH25H, MUC20, FOXR1, NAPSA, MYZAP, BMERB1, COQ2,
FGF12, BHLHA9, RNF14, GCDH, TMEM132D, ERICH6, SH3GLB2, GGN, PTK6, KAZALD1, ATAD5, DKK2, MAP6, AOC3, ARHGDIB, CCDC152, LONRF3, CFHR1, TAF7, OR2A12, LIPK, OR4D9, UNC79, BRAP, NT5C1A,
MYOCOS, NMT1, FAM240C, CALHM3, TAS2R3, CDH20, C1QTNF9, SLC38A11, UPF2, CYP26B1, SLC6A7, OR1B1, SLC6A1, HMGCS2, GOLGA6L2, SERPINA5, CFAP157, ADAD2, PTCHD4, HSPD1, DCDC1, OR10AG1, MS4A12, NDST4, UBTD1,
PPP1R3C, ESD, SLURP2, RGS14, CLCNKB, OR4D10, POU3F3, OCM2, KCNJ9, STXBP6, PRKAG3, FAM209A, PPP1R3A, RNF6, FGF7, IL17REL, NRAP, PYDC1, TMEM255A, MYO16, SIGLEC9, CCIN, KL, GSTT4, FOSB,
NSUN6, PDC, GNG8, HGFAC, TLDC2, GNLY, LRTM3, GPR52, MYOM3, CHRNE, HLA-DQB2, DMRTC1B, CCDC27, C9, SPATA31G1, ZNF10, CTSV, SPA17, ETV2, OXER1, FBXO40, DLG4, TRIM45, DNAAF6, TDRD9,
DMRT2, KLHL1, MAEL, NUTM2B, ITGAD, LILRA6, NKX6-2, FAM90A1, IQSEC3, MYH7, TTK, TWIST1, CCL22, IRAK1, UPK3A, TNFSF13B, GPR151, ITGAM, S100A5, CIBAR2, RSPO1, MYOM1, HEATR9, LENEP, PMP2,
MEP1B, GOPC, SH3TC1, MTCP1, PVRIG, EOLA2, IL10, PIGBOS1, PTGER4, C8orf89, NXPE2, PSKH2, SPATA25, ANGPTL3, ATP5F1C, SYNM, NUPR1, CLDN16, TREX2, APOBEC1, TNFRSF18, GDA, H2BW2, ZNF70, OSGIN1,
PSCA, MB, FUT3, MYL10, STRIT1, HCST, CST11, FOLR1, SUPV3L1, MSRA, P2RY6, KLHDC1, F2, SLC22A24, RSRC2, PTGDR2, CTCF, CXCL2, TFAP2A, INSRR, MS4A4E, KCNF1, ISYNA1, EVI2A, SPMAP2L,
SDHA, SLC5A7, ZKSCAN7, SHOX, APOL6, NOX1, TECTB, CEACAM16
